# Perhexiline CUTLL1 GSE66014

Organism: Homo sapiens
Source: Enrichr library RNA-Seq Disease Gene and Drug Signatures from GEO
Set type: genes differentially expressed between conditions of a GEO RNA-seq study
Resource: http://www.ncbi.nlm.nih.gov/geo/

Up-regulated or higher (495):
ABCC1, ACACA, ACAT2, ACLY, ACSF3, ADA, ADAM17, ADAMTS17, ADARB1, ADNP, AEBP1, AKAP8L, ALDH1A2, ALDH5A1, AMFR, ANKHD1, ANKIB1, ANKRD17, AP000769, APCDD1, AQP3, ARFGAP1, ARHGAP15, ARHGAP30, ARHGEF2,
ARL4C, ARL6IP1, ARL8B, ARPP19, ARPP21, ATF7IP, ATP2A3, ATXN1L, ATXN7L3B, B2M, B4GALT5, BAHCC1, BAZ2A, BCHE, BCL7A, BCR, BEST3, BLOC1S6, BMF, BTF3, BTG1, C6orf62, C6orf89, CALCOCO1, CALR,
CANX, CASD1, CASP8, CBX6, CCND3, CCNG1, CCNI, CCNL1, CCNL2, CD1B, CD1E, CD28, CD300A, CD38, CD3D, CD3E, CD3G, CD4, CD46, CD59, CD81, CD99, CDC25B, CDC42SE1, CDS2,
CENPV, CEP170, CEP70, CERKL, CERT1, CGGBP1, CHD6, CHFR, CHI3L2, CHMP1B, CHST11, CILK1, CLCN6, CLCN7, CLK1, CLPTM1L, CLSTN3, CMAHP, CNOT6, CNOT6L, COPA, CPNE1, CR2, CSNK1A1, CTDSP2,
CTNNB1, CXCR4, CYFIP2, CYP51A1, CYTH2, DBN1, DCAF5, DDX17, DDX5, DENND11, DENND2D, DHCR24, DHCR7, DTX1, DYNC1H1, EDEM1, EEF1G, EEF2, EEIG1, EIF3E, EIF3F, EIF3H, EIF3L, EIF4A2, EIF4B,
EIF4G2, EIF5, ELOVL5, ENOSF1, EPG5, EPHB6, ERGIC1, ERGIC3, ETNK1, EVI2A, EVL, EXOC7, FADS1, FADS2, FAM117A, FAM120A, FAM120AOS, FASN, FDFT1, FDPS, FLCN, FLNB, FMNL1, FNBP4, FNDC3A,
FNIP1, FOXN3, FTH1, FTL, FYB1, FYRD1, GAB2, GABARAP, GATA3, GFI1, GID4, GM2A, GNS, GRAMD4, GSK3B, GTF2I, GTF2IP4, GTPBP6, GXYLT2, H1-0, HBEGF, HBP1, HDAC4, HDAC6, HERC2P2,
HES4, HMGCR, HMGCS1, HNRNPA1, HP1BP3, HPS4, HS6ST1, HSDL1, HSP90B1, HSPA5, HYOU1, IDH1, IDI1, IGF1R, IGF2R, IKZF1, IKZF2, IKZF3, INPPL1, INSIG1, IRF2BP2, IST1, ITGA4, JMJD1C, KCTD1,
KDM5D, KHNYN, KLHL24, LAMP2, LBH, LCK, LDB1, LDC1P, LDLR, LEF1, LIG4, LINC03040, LPCAT1, LRCH4, LRP10, LRRC75A, LSS, LUC7L3, LZTFL1, M6PR, MAGED1, MAGED2, MAL, MAN2A1, MAP1LC3B,
MAP4K4, MAPK8IP3, MARCKSL1, MAVS, MBOAT7, MBTD1, MBTPS1, MDM4, MED13L, MEX3C, MFGE8, MGAT4A, MIA3, MLLT6, MOB1B, MSI2, MSL2, MSMO1, MT-ND2, MT-ND3, MTHFR, MTRNR2L1, MTRNR2L12, MTRNR2L8, MTSS2,
MVD, MYB, MYEF2, MYO18A, MYO7B, MZB1, NACA, NAP1L1, NBR1, NDFIP1, NEK9, NETO2, NEU1, NFATC3, NOP53, NOTCH1, NOTCH3, NPC2, NPIPB3, NPIPB5, NR1D2, NUFIP2, NUMA1, OGA, ORAI2,
OS9, OSBPL5, P2RY8, PABPC1, PAFAH2, PAIP2, PALM2AKAP2, PANK3, PAPOLA, PBXIP1, PCMTD2, PCNX4, PCYT2, PDCD4, PDE3B, PELI2, PFKFB2, PGGHG, PGPEP1, PI4KA, PITPNM2, PLCL1, PLEKHB2, PLEKHG1, PMAIP1,
PMEPA1, PNISR, POLM, PRR5, PRRC2B, PSAP, PTCRA, PTDSS1, PTK7, PTPN22, PTPN6, PURB, QARS, QPRT, RAB10, RAB37, RAB5B, RACK1, RAG1, RAPGEF5, RASGRP1, RB1CC1, RBL2, RBM39, RBM5,
RBMX2, RCC2, RDH11, REPIN1, RESF1, RGPD1, RHOH, RIN3, RNF145, RNF149, RNF216, RNF44, RP11-231C14, RPL10, RPL10A, RPL11, RPL13, RPL13A, RPL15, RPL17, RPL18, RPL19, RPL22, RPL23, RPL26,
RPL27A, RPL28, RPL29, RPL3, RPL30, RPL31, RPL34, RPL35A, RPL37, RPL39, RPL4, RPL5, RPL6, RPL7, RPL7A, RPL9, RPL9P8, RPLP0, RPLP1, RPLP2, RPS10, RPS11, RPS12, RPS13, RPS15A,
RPS17, RPS18, RPS19, RPS20, RPS23, RPS24, RPS25, RPS27, RPS27A, RPS29, RPS3, RPS3A, RPS4X, RPS4Y1, RPS5, RPS6, RPS7, RPS8, RTL10, RUBCNL, RUFY3, RUNX1, S100A11, SALL3, SAR1A,
SARAF, SCD, SDCBP, SEC31B, SEL1L, SELPLG, SERINC1, SERINC3, SERINC5, SF3B1, SH3TC1, SHISA2, SKP1, SLC11A2, SLC25A6, SLC35H1, SLC38A1, SLC38A2, SLC39A6, SLC5A3, SLC71A1, SLFN5, SLIT1, SNHG32, SNN,
SOX4, SPN, SPON2, SPTLC2, SQLE, SREBF2, SRSF5, SSBP2, ST13, STARD4, STAT2, STAT5B, STAT6, STK26, STMN1, STXBP1, SUN2, TAF7, TAX1BP1, TCF7, TERF2IP, TFDP2, TGOLN2, TIA1, TLE3,
TMC8, TMEM106B, TMEM131L, TMEM167A, TMEM230, TMSB4X, TP53INP1, TPP1, TPT1, TRAC, TRAT1, TRAV9-2, TRBC1, TRBV12-3, TRBV6-6, TRPC4AP, TTC17, TTC3, TUBA1A, TXLNGY, TXNIP, UBC, UBE2H, UGP2, ULK1,
UQCRC2, USP11, USP20, USP22, VAT1, VEGFA, VIPR2, WBP1L, WDR26, WDR6, WNK2, ZAP70, ZBTB40, ZC3H11A, ZC3H7B, ZC3HAV1, ZFP36L2, ZKSCAN1, ZMYND11, ZNF512B

Down-regulated or lower (497):
SERBP1, IFI16, NUP107, HDLBP, HNRNPDL, RAD54L, FANCI, USP7, NCAPD2, ALYREF, SLC25A5, BIRC5, MT-ND1, CDK6, COTL1, NUP205, MOB3A, NUP58, EFTUD2, MARS1, RAVER1, PSMA3, KPNA2, RAN, HTATSF1,
NAA50, CACYBP, KARS1, EIF4A3, SIVA1, PPP1CA, SEPHS1, BRI3BP, PPP6R1, ARPC2, MT-ND6, LIG1, RECQL4, IARS2, SLC1A4, MTHFD2, CCT5, CORO1A, HSPA8, CEP55, FUS, SMC2, EZH2, HK2, NCAPH,
PFN1, EGR1, PAICS, TMPO, SRSF10, C1QBP, ERH, FAM111A, SNRPB, ATP5F1B, HNRNPM, CBFB, NDC1, TRIM28, XRCC5, ODC1, GOT2, PNN, ATF4, PTPN11, NUP160, KNL1, ARHGAP11A, IPO5, CALM3,
HNRNPA3, NPM1, SF3B2, GSTP1, TUBA1B, TTK, SRRM1, AZIN1, FUBP1, GARS1, RFC4, ANLN, UBR7, TUBB, RBMX, PFKFB4, PSMD11, TFRC, ATAD5, FBXO5, ENO1, UHRF1, SLA, CHTF18, SHMT2,
MT-CO1, PRKDC, TYMS, BRCA1, WDR1, PRDX1, ACTB, HNRNPAB, EIF4A1, XRCC6, RB1, ATP5F1A, SRP9, DOT1L, MT-CO2, KPNB1, MT-ND4, CSNK2B, TONSL, PEBP1, LMNB1, CCT8, POLG, TAF15, WDR90,
WDR76, ANXA1, RPA1, NCAPG, MELK, STAG2, MTATP6P1, CDK2, H2AX, XPO1, SAE1, SRSF1, CDC25A, PSMB2, HK1, NUCLEOLIN, HMGN1, RHOA, HSPH1, DTL, CDC45, NDC80, FLNA, HNRNPF, HNRNPR,
HNRNPH3, HSP90AB1, ACOT7, DDX39B, TOP2A, KIF22, STARD7, ATXN2L, MYH10, CORO1B, FKBP1A, PARP1, YWHAQ, SPAG5, FANCA, RPL41, MCM8, TRA2B, LMNB2, MACF1, RACGAP1, SF3A3, MT-ATP6, MKNK2, KIF11,
TPM3, JPT2, KHSRP, HCFC1, STT3B, LOC102724594, PFKFB3, CCT2, EIF5A, SAMD1, UBE2S, YWHAB, PSMD2, IQGAP1, EIF4G1, LRRC59, CARMIL2, FBL, NRN1, NUDT21, KDM3A, SF3A2, CCT4, KCNAB2, BUB1,
SUMO2, PKMYT1, GBE1, TARS1, KIFC1, LDHA, ANKZF1, NUCKS1, SLC20A1, GNB1, U2SURP, DEK, OAZ1, BUB1B, EIF3M, TUBA1C, FNBP1, YWHAE, PRDX3, AK4, CCNA2, BNIP3L, GHITM, LUC7L2, PCBP1,
GNAS, MT-ND4L, CBX5, MYBL2, TMEM106C, NASP, ITPR3, BUB3, CBX1, KIF15, GNA15, PSMA7, CYRIB, GPI, POLE, RBBP4, VIM, VLDLR, FEN1, TCF19, STIP1, NUSAP1, RAD23A, CCT6A, SRRT,
PRPF19, SLC7A5, PTGES3, GATAD2A, HSPA9, PTBP1, CDCA7, SATB1, CHORDC1, GTF3C5, HSPE1, PGK1, MCM7, UQCRC1, HDGF, RBM17, HNRNPA2B1, DLGAP5, RPS15, RNPS1, HJURP, HNRNPL, SUMO3, NUP50, DHX9,
PFKL, ALKBH5, LONP1, THEMIS, DNMT1, CCT3, CFL1, EIF2S2, ACTR3, DUT, CHEK1, RRM2, VDAC1, NAA15, PRPF8, TIMELESS, ATP1A1, SOD1, CTDSPL2, SF3B3, POLD1, DDX18, CAND1, BAZ1B, CENPF,
BANF1, MCM4, HMGB2, CCT7, GTF2A1, PLEKHA2, SRSF2, ITM2A, HELLS, CDK1, MTHFD1, ANP32A, PGAM1, HNRNPC, MIF, PSMD1, ARHGDIB, SLC1A5, GART, PHB1, PA2G4, ESPL1, HMGA1, DDX11, GRAP2,
SMCHD1, DDX23, RRM1, TPX2, ATAD2, SMC4, MATR3, ENO2, ACTR2, YARS1, FKBP4, IMPDH2, ALDH18A1, PPM1G, LCP1, KHDRBS1, ADGRB2, BLM, MT-CYB, PSIP1, ALDOA, TPI1, TFDP1, PSMC3, PCGF5,
ACTG1, E2F2, MT-CO3, PFKP, NOP56, AHSA1, OXCT1, MSN, RPL8, IARS1, BNIP3, FH, PRC1, NME2, UBA2, CDT1, DHX15, ARHGAP19, CSE1L, CYCS, ILF2, TMED8, DHFR, MT-ATP8, TMEM123,
JAM3, PAK2, RPS2, SHCBP1, SLC7A1, PKM, LDHB, CDC123, PPIA, AGO2, NUDC, MACROH2A1, PTMA, RCC1, IDH2, TCP1, LRPPRC, CNOT1, EIF3I, MTCO1P12, PCLAF, MCM6, MCM2, GYPC, TACC3,
H2AZ1, HNRNPUL1, FOXM1, DDX46, PSMA6, TALDO1, WDR62, PABPC4, HMGN2, DARS1, RAD21, KNTC1, SLBP, RNASEH2B, EIF4H, PHF19, CCP110, EIF3C, NCAPD3, SNRNP200, ANP32E, FAM162A, CDC6, HSP90AA1, HDAC1,
USP1, CENPU, SP1, MT-ND5, ZNF107, STIL, SSRP1, PPP1CC, RBBP8, TAGLN2, EPRS1, PDK1, ASF1B, AK2, TPD52, KIF23, ANP32B, POLE3, PCNA, BCAT1, RANBP1, SET, TOPBP1, HMGB1, GMPS,
HNRNPU, CTCF, CHCHD2, MCM3, RP11-673C5, SMC1A, HNRNPD, RIF1, RFWD3, CDCA5, ARPC5, NUP210, SLC2A1, INCENP, P4HA1, ZWINT, XPOT, IGFBP2, TXNRD1, UBA1, CHAF1A, CCNF, CLSPN, PBRM1, RPL35,
PPA1, MCM10, ETS1, WDHD1, YBX1, NCAPG2, CDKN2C, FANCD2, PSAT1, IVNS1ABP, CBX3, MKI67, GOLGA8A, HSPD1, CKAP5, DDX21, SFPQ, IL32, SUPT16H, NSD2, SRSF3, PHGDH

Study: GSE66014
